Organism: Homo sapiens
Source: Enrichr library LINCS L1000 Chem Pert
Set type: genes differentially expressed after treatment with a drug or compound
Resource: https://clue.io/

Up-regulated or higher (63):
PCMT1, ERG28, ADAMTS8, GYS1, IL16, TM4SF1, WSB1, INF2, ADA, PPFIBP2, ARID4B, ARL2BP, NOS2, MIA2, TICAM1, HSPG2, TBC1D1, SYNRG, NEU2, NPHP4, TDRD3, CEND1, NPEPL1, INHBE, CPD,
HTR3A, DTNA, HUS1, BBIP1, CEP76, COCH, WASHC3, HAVCR1, DUSP6, PATJ, MSX1, UBR7, ARPP19, CAPRIN1, DLGAP1, KDM5B, CHD5, ETF1, APOA1, H2AX, CEP68, WFDC8, ENSA, CLU, PLCE1,
KDM4A, REEP4, CARHSP1, ACTL6B, IL22RA1, EIF4E, PPIA, IGF1R, AP1S1, DPYSL4, AURKA, AFF1, ARHGEF10

Down-regulated or lower (24):
- ADCY2 (adenylate cyclase 2)
- ARF1 (ARF GTPase 1)
- ASGR2 (asialoglycoprotein receptor 2)
- ASH1L (ASH1 like histone lysine methyltransferase)
- BRCA2 (BRCA2 DNA repair associated)
- BTG3 (BTG anti-proliferation factor 3)
- CCL18 (C-C motif chemokine ligand 18)
- DKC1 (dyskerin pseudouridine synthase 1)
- DNAJC2 (DnaJ heat shock protein family (Hsp40) member C2)
- DNAJC22 (DnaJ heat shock protein family (Hsp40) member C22)
- EEF1D (eukaryotic translation elongation factor 1 delta)
- EPS8 (EGFR pathway substrate 8, signaling adaptor)
- FBXO38 (F-box protein 38)
- FZD7 (frizzled class receptor 7)
- GGA1 (golgi associated, gamma adaptin ear containing, ARF binding protein 1)
- GP2 (glycoprotein 2)
- HCG4B (HLA complex group 4B)
- PSME2 (proteasome activator subunit 2)
- RAB27A (RAB27A, member RAS oncogene family)
- RBM15B (RNA binding motif protein 15B)
- TIMM17B (translocase of inner mitochondrial membrane 17B)
- ZNF862 (zinc finger protein 862)
- ZNF91 (zinc finger protein 91)
- ZSCAN12 (zinc finger and SCAN domain containing 12)

Gene list: CPC012 MCF7 24H-BRD-K59980915-10.0
